CPC003 HA1E 6H-ly-163,502-10.0
Homo sapiens, Enrichr library LINCS L1000 Chem Pert

Set type: genes differentially expressed after treatment with a drug or compound
Resource: https://clue.io/

Up-regulated or higher (151):
PPP2R5D, ENPP1, HUS1, OGFOD1, COCH, TCP10L, CCDC86, SYNRG, HUNK, TFAP2A, CPD, ITPK1, ITGBL1, TXNRD1, LAMB1, AKAP13, CACNB2, TJAP1, KRT31, FBXO7, FERMT2, PPIC, GSAP, DEFB1, LHCGR,
KCND3, NR4A1, KCNJ12, KAT8, ZNF83, ADGRG1, PIP, KLHL20, FBXO9, PPIA, IL6ST, IFT122, WASHC3, JAK3, SIGLEC8, RAB2A, IL16, OCEL1, HTR3A, IMPG1, PPFIBP2, KIF15, TBC1D1, SPICE1, PRNP,
PSEN1, WSB1, TCF3, ARID4B, MGRN1, POLR2I, IQGAP1, MVB12B, LMO4, IREB2, MPZL1, WFDC8, ZNF862, DPF2, INE1, NOX4, PRPF18, MLEC, KDR, MAB21L1, LOC145678, ZNF492, TCP11L1, HTR5A, SYNE2,
HLA-DRA, IFNW1, ACTL7A, OPRPN, MARS1, NALF2, ASAP2, ADCY9, IFT81, CEP76, INHBE, C2CD5, ZNF821, KNG1, POU3F2, AFF1, PREPL, ACSF2, SOS2, TAPBPL, CREB1, CFH, KRIT1, IGKC, ITGA2B,
PTN, DNMT1, PKLR, COPS7B, KCNK5, L1CAM, IGHM, APMAP, NRP1, JMJD7, INTS9, PPP1CA, DTNA, ZNF329, IL12A, IGFBP1, NCR1, GNAT1, MRM1, ADCYAP1, NPTN, REEP5, UBR7, BRD3OS, CLCNKB,
ZNF362, P2RY2, APEH, ITCH, TADA3, OR1D2, NPAS2, CDC14B, PIP4K2A, KCNMA1, DUSP11, TCF12, MRPL15, PSMD10, IGF1R, CEBPZ, NPRL3, ABI2, HAVCR1, AK2, FBLN2, CDH3, OGT, TDRD3, INPP5B,
TCEAL4

Down-regulated or lower (66):
- DOK4 (docking protein 4)
- FANCI (FA complementation group I)
- WDR26 (WD repeat domain 26)
- BNC1 (basonuclin zinc finger protein 1)
- CEP85 (centrosomal protein 85)
- DYRK1B (dual specificity tyrosine phosphorylation regulated kinase 1B)
- ARHGAP15 (Rho GTPase activating protein 15)
- CDK19 (cyclin dependent kinase 19)
- RRN3 (RNA polymerase I transcription factor RRN3)
- GOLGB1 (golgin B1)
- DMTF1 (cyclin D binding myb like transcription factor 1)
- CEP83 (centrosomal protein 83)
- APRT (adenine phosphoribosyltransferase)
- ATF7IP (activating transcription factor 7 interacting protein)
- DAG1 (dystroglycan 1)
- NIPSNAP1 (nipsnap homolog 1)
- HADHB (hydroxyacyl-CoA dehydrogenase trifunctional multienzyme complex subunit beta)
- BRD4 (bromodomain containing 4)
- AKR1C1 (aldo-keto reductase family 1 member C1)
- BLK (BLK proto-oncogene, Src family tyrosine kinase)
- BABAM2 (BRISC and BRCA1 A complex member 2)
- GORASP2 (golgi reassembly stacking protein 2)
- EIF4E2 (eukaryotic translation initiation factor 4E family member 2)
- SDHB (succinate dehydrogenase complex iron sulfur subunit B)
- CREBBP (CREB binding lysine acetyltransferase)
- EVA1B (eva-1 homolog B)
- APOC4 (apolipoprotein C4)
- KDELR2 (KDEL endoplasmic reticulum protein retention receptor 2)
- EHMT1 (euchromatic histone lysine methyltransferase 1)
- CELSR3 (cadherin EGF LAG seven-pass G-type receptor 3)
- DNAJC4 (DnaJ heat shock protein family (Hsp40) member C4)
- CLDN7 (claudin 7)
- AIMP2 (aminoacyl tRNA synthetase complex interacting multifunctional protein 2)
- ARPP19 (cAMP regulated phosphoprotein 19)
- CBLB (Cbl proto-oncogene B)
- FAHD2A (fumarylacetoacetate hydrolase domain containing 2A)
- EXT2 (exostosin glycosyltransferase 2)
- NTRK2 (neurotrophic receptor tyrosine kinase 2)
- ESS2 (ess-2 spliceosome associated protein)
- ALDH6A1 (aldehyde dehydrogenase 6 family member A1)
- BTC (betacellulin)
- EXOC3 (exocyst complex component 3)
- BIRC2 (baculoviral IAP repeat containing 2)
- CCL5 (C-C motif chemokine ligand 5)
- APBB2 (amyloid beta precursor protein binding family B member 2)
- TFDP1 (transcription factor Dp-1)
- NFE2L2 (NFE2 like bZIP transcription factor 2)
- IDH2 (isocitrate dehydrogenase (NADP(+)) 2)
- TNFRSF21 (TNF receptor superfamily member 21)
- ATP2C1 (ATPase secretory pathway Ca2+ transporting 1)
- B3GALT1 (beta-1,3-galactosyltransferase 1)
- ADCY2 (adenylate cyclase 2)
- AP1M2 (adaptor related protein complex 1 subunit mu 2)
- CFLAR (CASP8 and FADD like apoptosis regulator)
- GDI2 (GDP dissociation inhibitor 2)
- EPB41L2 (erythrocyte membrane protein band 4.1 like 2)
- BUB1 (BUB1 mitotic checkpoint serine/threonine kinase)
- ABCF3 (ATP binding cassette subfamily F member 3)
- PLEKHJ1 (pleckstrin homology domain containing J1)
- COPS7A (COP9 signalosome subunit 7A)
- ASGR2 (asialoglycoprotein receptor 2)
- CAPRIN1 (cell cycle associated protein 1)
- RAB27A (RAB27A, member RAS oncogene family)
- CIB2 (calcium and integrin binding family member 2)
- SUGCT (succinyl-CoA:glutarate-CoA transferase)
- BAX (BCL2 associated X, apoptosis regulator)
